# CPC014 PHH 24H-e3380-10.0

Organism: Homo sapiens
Source: Enrichr library LINCS L1000 Chem Pert
Set type: genes differentially expressed after treatment with a drug or compound
Resource: https://clue.io/

Up-regulated or higher (46):
TP53BP1, UTP25, ATP6V0A2, IL13RA1, TFCP2, RIMS2, SLC30A10, KIF14, DPT, ITGBL1, CADM4, NQO2, KCNJ12, QKI, CCDC22, RFX1, FBLN2, LIMK2, TMEM132A, PTMA, ADAMTS8, CUL9, ITIH3, NOS2, DACH1,
RENBP, COCH, MRPL24, PLXNB2, DCTD, CPNE6, BICC1, CCDC25, PRDM2, NPAS1, POU3F2, HTR3A, DPM3, MYDGF, ALDH3A1, SLC29A1, ATP6V0C, CLEC16A, TCF20, ARID3B, SLC4A5

Down-regulated or lower (118):
- ABCA12 (ATP binding cassette subfamily A member 12)
- ABHD2 (abhydrolase domain containing 2, acylglycerol lipase)
- ACVR1 (activin A receptor type 1)
- ADM (adrenomedullin)
- ADRA1A (adrenoceptor alpha 1A)
- AMZ2 (archaelysin family metallopeptidase 2)
- ANXA11 (annexin A11)
- ANXA7 (annexin A7)
- APBB2 (amyloid beta precursor protein binding family B member 2)
- APEH (acylaminoacyl-peptide hydrolase)
- APOE (apolipoprotein E)
- ARHGAP35 (Rho GTPase activating protein 35)
- ARHGEF7 (Rho guanine nucleotide exchange factor 7)
- ARID5B (AT-rich interaction domain 5B)
- ARTN (artemin)
- ASCL1 (achaete-scute family bHLH transcription factor 1)
- ASGR1 (asialoglycoprotein receptor 1)
- ATN1 (atrophin 1)
- ATOSB (atos homolog B)
- ATP2A2 (ATPase sarcoplasmic/endoplasmic reticulum Ca2+ transporting 2)
- ATP2B3 (ATPase plasma membrane Ca2+ transporting 3)
- ATP6V1E1 (ATPase H+ transporting V1 subunit E1)
- BBLN (bublin coiled coil protein)
- BBS4 (Bardet-Biedl syndrome 4)
- BCORL1 (BCL6 corepressor like 1)
- BECN1 (beclin 1)
- BID (BH3 interacting domain death agonist)
- BNC2 (basonuclin zinc finger protein 2)
- C6orf47 (chromosome 6 open reading frame 47)
- CACYBP (calcyclin binding protein)
- CADM3 (cell adhesion molecule 3)
- CALM1 (calmodulin 1)
- CANT1 (calcium activated nucleotidase 1)
- CAPRIN1 (cell cycle associated protein 1)
- CASKIN2 (CASK interacting protein 2)
- CASP2 (caspase 2)
- CCL18 (C-C motif chemokine ligand 18)
- CCND3 (cyclin D3)
- CD40 (CD40 molecule)
- CD47 (CD47 molecule)
- CD81 (CD81 molecule)
- CD93 (CD93 molecule)
- CDK1 (cyclin dependent kinase 1)
- CDK2 (cyclin dependent kinase 2)
- CHN2 (chimerin 2)
- CLN3 (CLN3 lysosomal/endosomal transmembrane protein, battenin)
- CLN5 (CLN5 lysosomal BMP synthase)
- COASY (Coenzyme A synthase)
- COG7 (component of oligomeric golgi complex 7)
- CORO1A (coronin 1A)
- CRB1 (crumbs cell polarity complex component 1)
- CSTF1 (cleavage stimulation factor subunit 1)
- DDR1 (discoidin domain receptor tyrosine kinase 1)
- DHRS2 (dehydrogenase/reductase 2)
- DNAJB4 (DnaJ heat shock protein family (Hsp40) member B4)
- DNAJC9 (DnaJ heat shock protein family (Hsp40) member C9)
- DPF2 (double PHD fingers 2)
- DSG2 (desmoglein 2)
- DTL (denticleless E3 ubiquitin protein ligase adapter)
- EMX1 (empty spiracles homeobox 1)
- EP300 (EP300 lysine acetyltransferase)
- ERAP1 (endoplasmic reticulum aminopeptidase 1)
- ERGIC3 (ERGIC and golgi 3)
- F10 (coagulation factor X)
- FAM163A (family with sequence similarity 163 member A)
- GNG5 (G protein subunit gamma 5)
- GRN (granulin precursor)
- GUK1 (guanylate kinase 1)
- GYS1 (glycogen synthase 1)
- H2BC12 (H2B clustered histone 12)
- HECW1 (HECT, C2 and WW domain containing E3 ubiquitin protein ligase 1)
- HOXA5 (homeobox A5)
- IGF1R (insulin like growth factor 1 receptor)
- IKBKB (inhibitor of nuclear factor kappa B kinase subunit beta)
- INVS (inversin)
- JADE2 (jade family PHD finger 2)
- KCND3 (potassium voltage-gated channel subfamily D member 3)
- KCNG1 (potassium voltage-gated channel modifier subfamily G member 1)
- KIR3DX1 (killer cell immunoglobulin like receptor, three Ig domains X1 (pseudogene))
- KLHL21 (kelch like family member 21)
- KPNA3 (karyopherin subunit alpha 3)
- LAT2 (linker for activation of T cells family member 2)
- LIMS1 (LIM zinc finger domain containing 1)
- MAB21L2 (mab-21 like 2)
- METRN (meteorin, glial cell differentiation regulator)
- METTL4 (methyltransferase 4, N6-adenosine)
- MISP (mitotic spindle positioning)
- MNAT1 (MNAT1 component of CDK activating kinase)
- MOG (myelin oligodendrocyte glycoprotein)
- MRPS2 (mitochondrial ribosomal protein S2)
- NAXD (NAD(P)HX dehydratase)
- NOC2L (NOC2 like nucleolar associated transcriptional repressor)
- NOL3 (nucleolar protein 3)
- NRIP1 (nuclear receptor interacting protein 1)
- OGFOD2 (2-oxoglutarate and iron dependent oxygenase domain containing 2)
- P2RY13 (purinergic receptor P2Y13)
- P4HA2 (prolyl 4-hydroxylase subunit alpha 2)
- PIN1 (peptidylprolyl cis/trans isomerase, NIMA-interacting 1)
- PLS1 (plastin 1)
- PLSCR1 (phospholipid scramblase 1)
- PMM2 (phosphomannomutase 2)
- PSG1 (pregnancy specific beta-1-glycoprotein 1)
- PSMD2 (proteasome 26S subunit ubiquitin receptor, non-ATPase 2)
- PTK2B (protein tyrosine kinase 2 beta)
- RASGRP2 (RAS guanyl releasing protein 2)
- RPAP1 (RNA polymerase II associated protein 1)
- SHTN1 (shootin 1)
- SMYD3 (SET and MYND domain containing 3)
- SOCS2 (suppressor of cytokine signaling 2)
- SYNGR3 (synaptogyrin 3)
- TATDN2 (TatD DNase domain containing 2)
- TBP (TATA-box binding protein)
- TMEM231 (transmembrane protein 231)
- TMEM258 (transmembrane protein 258)
- TNFRSF21 (TNF receptor superfamily member 21)
- TRAPPC11 (trafficking protein particle complex subunit 11)
- USP14 (ubiquitin specific peptidase 14)
- ZDHHC6 (zDHHC palmitoyltransferase 6)
